Organism: Homo sapiens
Source: Harmonizome dataset LINCS L1000 CMAP CRISPR Knockout Consensus Signatures
Set type: gene perturbation
Association: gene-gene associations by differential expression of gene A following perturbation of gene B
Measurement: gene expression by L1000 assay

Increased expression (250):
TXNDC9 IFI6 ISG15 EVI2A LSM5 IFIT1 EIF5A NUSAP1 RNF167 ZBTB18 SNHG32 DEGS1 G3BP1 PRKAR2B LYZ PRPF4 CA2 NRGN CKS2 GPR137B EEF1E1 PRKACB IFI44 CDKN1A IFI30
CD86 ACAT2 TSPYL5 EPHA4 LYPLA1 HBD SLC1A1 LST1 TBC1D9 ABCC4 PPBP RAP2A ATP6V1G1 SLC3A1 IFI27 TYROBP TEX30 CENPU VCAM1 RPS27L TRAF4 FCN1 NUP58 DNAJA3 SLC30A1
DUSP3 OSBPL8 IFI44L UCP2 TNFAIP6 GPX1 PF4 XIC SLC44A4 CPS1 AIF1 ALDH2 DAXX MFAP3L EGR3 THBS1 WSB1 MNDA IRF7 LY96 AOC1 MMD INTS6 SNRPG FXYD2
NVL MLF1 BASP1 GPR183 CDC37L1 BLTP2 CYBA MPC1 CTH NEFH ADI1 ASRGL1 CPVL TBC1D31 HNMT KLHL21 PPP2R3C DSE MAFB TIMM9 CLGN BIRC3 IRF9 ZFYVE16 HLA-DQA1
ZFAND1 GUCY1B1 NSL1 CNIH4 IL10RA TUBB2A FAM13B H2AC6 ITGB3 BST2 HERC5 CTSS DPM1 DYNLT1 FAM131A DACH1 PAK1IP1 C1orf54 ENC1 CCK TNFSF13B SRP9 SARAF MCAM PARP2
SAT1 TMED5 RNASE1 SERHL2 LIPT1 GRB7 PLA2G12A LGALS1 ALAS2 MELK BET1 CAPZA2 CYBB NBPF10 RAB32 S100P AHSP MRPL13 GLRX2 COXFA4 PRKCB MICU2 HSPH1 PDE10A GMPR
ATG3 PDP1 ACP5 CD40 NIBAN1 PLAAT3 PRPF40A RNASE6 TFPI2 WDR47 YTHDF3 TRAPPC2L PLAAT4 PLGRKT SNAP29 SGK1 ITM2C FGFR2 HCK CDKN1C GALNT3 HEXB MGAM GNG11 DYNLT3
SLC17A3 NEU1 DCPH1 RCN2 SNAP23 CD300A PHTF2 TBC1D4 KLHL2 SLIRP BANK1 HGD TSNAX FGL2 BTBD1 CD36 ADAP2 COX7B HOMER3 TIMP1 HOXC10 RNF138 SLC38A2 SDS FUCA1
ZNF267 MX1 PTP4A1 ALDH8A1 RASSF2 ZNF532 CAB39 SEPHS2 PDE8A ZZZ3 TRIM13 HLA-DMB NPL RACGAP1 TOB1 LSM2 GTF2H5 CDH6 RIN2 SLCO4C1 COMMD8 GUCY1A1 PPM1H KCTD12 RNF5
NDUFB5 MRPL57 CSF2RB TACSTD2 ACP3 G0S2 SLC7A8 ASAH1 ASF1A RRM2 UQCRB FCGR2B ARRB2 GPNMB RAD23B PLEK RIDA F5 BNIP3L HSD11B1 IL1RN ADSS2 BID XPNPEP1 MINK1

Decreased expression (249):
TIMP3, TM4SF1, SFRP1, PODXL, MAGEA3, PI3, PDLIM1, IGFBP6, FCGBP, PPL, KRT19, CCN2, HPGD, DKK1, MALL, MAGEA12, SPINK1, ZW10, GPATCH8, TNS3, AKR1B10, NRCAM, MGP, DIPK1A, MYO5C,
C1S, BEX1, GABRP, FMO2, SPRY1, LTBP2, CHGB, AEBP1, PLS3, EMP1, TCTA, MXRA5, TENT5A, SPINK5, DCHS1, ALDH1A1, RNPS1, CLTB, RHOBTB3, LAMB1, FOXD1, TTR, KRT15, IKBKE, GPC3,
DYNLL1, CREB3L2, ASPN, FGFBP1, SERTAD2, CLCA4, EPS8L2, CHI3L1, TP53I3, TSPAN7, AGR2, TGM2, PLCE1, P3H2, FGF9, GPRC5A, ADH1B, DEPP1, APOA2, AKR1C2, EMP2, CES1, TCF4, RBPMS, ATP9A,
KDM5D, EFEMP1, HEATR1, SNHG14, ZFP36L2, SOWAHC, SERPINB3, SRPX, ID1, PDZD2, CD99, CLIC3, POSTN, CEACAM5, TCF7L1, STC1, KRT18, COL5A2, OLFML2A, EHBP1, SLC26A2, SLC6A14, CEACAM1, PAM, MAGED1,
FMOD, SLC2A3, PSMD10, COL4A6, TGFBR3, SERPINB1, SETBP1, ODAM, RAI14, RPS4Y1, PRKD3, SERPINA1, MFAP5, FZD2, PLIN3, MYOF, CD59, WFS1, MFGE8, FXYD5, TMEM255A, PIM1, RAB25, PDGFRA, FGG,
LAMB3, COL6A1, INHBB, AKR1C1, SLPI, MSX1, MATN2, LTA4H, BCAP31, PBX3, ISLR, SPATA20, AMIGO2, HOPX, FBLN5, SLIT2, TRIM29, ABCG2, AFP, PRELP, NRN1, FERMT1, CKAP4, ADA, IGLL1,
C1R, POU2AF1, RUNX1T1, CYFIP1, SVEP1, NID1, C3, NCOR2, EFNA1, SRSF5, PRPF8, SERPINB5, SOX11, IRF6, LAMA2, COBL, KCNN4, OPHN1, ANOS1, LAMB2, EXT2, C14orf132, SLC39A14, STC2, LPIN1,
KRT6B, PMM2, LAIR1, GNAS, CD320, FBLN1, SERPINA5, TRAF3IP2, MB, VEGFD, ALB, ROPN1B, PMP22, CXCL5, STMN2, CD44, EIF1AY, CAV1, DNTT, KTN1, LPP, PDE4B, SYNE3, YLPM1, MED22,
RFTN1, PRR5, TCTN2, PRRX1, MMP28, WNK1, CANT1, DSG3, KLF6, DSP, TCF7L2, CA4, MEOX2, EPB41L4B, DKC1, CLIC5, SYT17, ID3, H3-3B, PSCA, OBSL1, USP9Y, SPRR1B, KMT2A, NDRG4,
CEACAM6, NOL3, ZMIZ1, DMD, DUSP2, CRABP1, AHNAK2, DENND2B, LASP1, TRIM16, DROSHA, MACF1, CCNA2, KCTD14, HP, PRDX6, ARCN1, MTCL1, ZBED2, MPZL2, PPP2R5E, GPHN, CDH1, CA12

Gene list: BRSK2
BR serine/threonine kinase 2.  (NCBI Entrez Gene Database, 9024)
Link: https://ncbi.nlm.nih.gov/gene/9024
